# UNC-669

Organism: Homo sapiens
Source: Enrichr library LINCS L1000 Chem Pert Consensus Sigs
Set type: genes differentially expressed after treatment with a drug or compound
Resource: https://maayanlab.cloud/sigcom-lincs/#/Download

Up-regulated or higher (248):
ACAT2, ADGRE5, AEBP1, AGPAT2, AGPAT5, AGT, AIMP1, ALDH1A1, ALDH3A1, ALDH3A2, AMD1, ANG, ANP32A, ANP32E, ANXA6, APIP, APOA2, ARPP19, ASB13, ATP6V0E2, AZGP1, BATF3, BDH1, C1S, C3,
CA12, CALML4, CBX6, CCDC86, CCL19, CCNA2, CD2, CD200, CD27, CD3D, CD52, CDK1, CDKN2A, CEACAM1, CEACAM5, CEP55, CES1, CHI3L2, CHPT1, CHST2, CLU, COL1A2, COL3A1, COL5A2, COL6A2,
CP, CST4, CTSH, CTSZ, CXCL9, CYB5R2, DBI, DLD, DLGAP5, DUSP1, EIF4G1, EIF5A, ELOVL5, EMP3, EPCAM, F12, FABP5, FAM216A, FEN1, FKBP5, GAL, GALNT7, GCH1, GINS1, GINS2,
GLUL, GOLT1B, GPC3, GSTO1, GUCY1A1, HACD3, HES1, HILPDA, HLA-DMB, HLA-DQB1, HMGB2, HP, HPN, HPRT1, HSPE1, HTATIP2, IDO1, IGFBP2, IGFBP4, IGFBP5, IL27RA, IMP3, IPO5, ISG20, KCNE4,
KIF20A, KRT13, KRT15, KRT18, KRT19, KRT23, LEF1, LGR5, LMNB1, LRIG1, LRRC8B, LTF, MAD2L1, MAGEA12, MAGEA3, MAGEA6, MAOB, MAPK13, MB, MCM2, MCM3, MCM5, MGP, MMP12, MREG,
MRPL17, MRPL19, MRPS30, MSH6, MTHFD1, MTUS1, MYB, MYC, NDUFAF4, NEK2, NHERF1, NKX3-1, NMU, NOP16, NPY, NUSAP1, NXT1, ORM1, P2RX5, PAICS, PAX5, PCLAF, PCOLCE, PDHX, PDK3,
PDLIM4, PGGHG, PHYH, PIMREG, PIP, PITX1, PLA1A, PLAAT4, PLPP2, PODXL, POLE2, POSTN, PPFIBP2, PRC1, PRF1, PRKAG2, PRKAR2B, PROM1, PSMB3, PSMC3, PTP4A3, PYCR1, RAB25, RAD23B, RANBP1,
RARRES2, RBP1, RBX1, RCN1, RDH11, RFC3, RHOB, RNF141, RPA2, RPA3, RRM1, RRM2, RRP15, SAP30, SCARB1, SCD, SDC2, SERPINA1, SERPINB9, SERPINF1, SERPING1, SIAH2, SLC11A2, SLC16A1, SLC27A2,
SLC27A5, SLC35A3, SMAD1, SMCO4, SNX10, SORBS2, SORD, SPRR3, SRD5A1, SRSF1, ST6GAL1, STAG3, STEAP1, STEAP3, STK39, SUB1, TBC1D16, TBC1D4, TBX3, TCERG1, TERF2, TF, TFF1, TFF3, THAP11,
TMEM123, TMEM14A, TMEM158, TMEM176A, TMEM176B, TMEM97, TMPO, TMPRSS3, TOP2A, TRAF5, TRIP13, TSPYL5, TYMP, TYMS, UCP2, URB2, WDR3, WDR43, WEE1, WFDC2, ZBTB18, ZNF589, ZWINT

Down-regulated or lower (239):
SPAG9, AGRN, CYB5R1, IFIH1, SLC2A5, ECM2, ATP6V0D1, PTHLH, ZNF160, SNAI2, FLRT3, CCNI, ITGA3, RANBP9, HAUS2, NPIPB3, CLIC5, TAOK1, PTX3, MT1X, VAT1, PDGFC, PPP2R3A, LMNA, SKAP2,
JCHAIN, S100A10, APPL2, PIP5K1B, QKI, DEFA4, HERC5, PRTN3, ERAP2, ADH1B, ANXA1, LAMA3, EPX, YME1L1, LAPTM4B, GNAS, RNASE3, ADAT1, SEMA3C, AMOTL2, CHL1, AKR1C1, HGF, ISG15, TP63,
JAG1, PLAT, PENK, TKTL1, IL13RA2, ATP2B1, GULP1, MATN2, DSC1, GPNMB, CXCL2, CHAC1, ATP2B4, HOMER3, ZC3H12A, COL17A1, ALOX5AP, YY1AP1, BMP2, EMX2, GRB7, CRYBG3, TXNIP, SLC6A14, TNFSF10,
CA4, PIK3CA, KDM3A, DENND1B, SI, RAB9A, DYNC2H1, CXCL3, DMTF1, OPTN, CAMK2N1, CCNG2, DDIT3, USP9X, INAVA, STUB1, ARMCX1, RGL2, NOTCH2NLA, NPIPA1, PSAP, PLP1, ADGRG6, ITGB4, TRHDE,
DAB2, LEPROT, NRP1, SPINK1, ZNF721, FEZ1, ABCA8, SLCO4C1, PLCB1, KAT2B, IFI6, CTNND1, AKR1C2, HERPUD1, FBXW12, SLC38A2, IL1A, ZNF91, ELOVL4, ELANE, LYPD1, VPS13B, ADAMTS1, FYN, TUFT1,
AQP1, NEDD9, APOD, CASP1, LSP1, SOWAHC, MARCKS, SQSTM1, CEACAM8, ATF4, DNAJB6, PLAU, RFNG, NLGN4X, CLC, HMOX1, AZU1, ID4, AVPI1, GAREM1, STAB1, IFIT2, XYLT1, BCL3, ANK3,
DNAJC6, PDGFD, GADD45A, SP110, ATP8B1, CLEC3B, ZNF611, IER5, KRT81, IFI44L, RELB, NFATC3, CPA3, NDRG4, TLE4, PDZK1IP1, SRPX, ZNF432, DAPK1, ZNF83, LAMC2, PPP2R5E, WT1, PXMP2, LGALS3,
ANKRD11, GPR87, PRG2, ZNF331, TENT5A, DAPP1, RAPGEF2, IL1R1, ZNF222, AKR1C3, GOLGA8H, BPHL, CASP10, IFIT1, ZNF268, RNASE2, CSGALNACT2, CDKN1A, IFI27, GRN, AHR, PXN, MX1, SLC16A4, DCN,
GPM6B, SLC75A1, THBS3, BRINP3, SST, KCTD12, BPI, TCEAL2, ZFPM2, FOLR3, NDRG1, RHBDF1, CTSG, AMIGO2, GAS6, MBOAT7, COG7, NR1D2, MAP1LC3B, GSDME, EFNB2, MKNK1, TGFBR3, SH3YL1, THBS1,
HAL, KLK5, NR3C1, ATP11B, GATA6, PLXNC1, CLEC2B, IFIT3, GSTM3, SH3BP5, YPEL5, GALC, RRAGC, PNMA8A
